Gene list: BC-56-WO88_1uM
Species: Homo sapiens
Database: Harmonizome dataset NIBR DRUG-seq U2OS MoA Box Gene Expression Profiles
Description: Dose=1uM, (E)-3-(2-(6-methylpyridin-2-yl)ethynyl)cyclohex-2-enone O-methyl oxime, mgluR5 Antagonists targeting GRM5 (Novartis, 11481862)
Link: https://pubchem.ncbi.nlm.nih.gov/compound/11481862
Set type: drug perturbation
Association: gene-drug perturbation associations by differential expression of gene following drug perturbation
Measurement: gene expression by RNA-seq

Increased expression (4):
RHOG, PKIG, LGALS1, SNU13

Decreased expression (4):
TMEM59 SLC39A14 FUBP1 MPC1
